# BRD-K46298622

Organism: Homo sapiens
Source: Harmonizome dataset LINCS L1000 CMAP Chemical Perturbation Consensus Signatures
Set type: small molecule perturbation
Association: gene-small molecule associations by differential expression of gene following small molecule perturbation
Measurement: gene expression by L1000 assay

Increased expression (31):
STAMBPL1 ARG2 WDR70 MAP4K4 PRKAR2B DYNC2H1 TSPO MAST2 BMPR2 LRCH4 FAM66D HPRT1 NDUFV1 MORC1 CARMIL1 SLC19A3 SCN9A SLC18A2 BCO1 AGR2 HSPA8 CCL20 SLC7A6 GGPS1 TMEM176B
DNM1L MROH9 IMPG1 WSB1 LMNA GTPBP10

Decreased expression (68):
TOPBP1, METRN, PSMD9, CETN1, DCAF10, PAMR1, KCNJ14, PDE2A, ERCC4, CCDC7, CISH, HTR2A, CNTN2, TK1, SSTR3, CRK, RMND1, LHX6, POLE3, ENOSF1, SLC30A3, ZNF430, DCPH1, ACTG2, GRM3,
ELOVL6, ST3GAL6, OGFOD1, B4GALNT1, CEP63, PFKL, RNF7, EFCAB6, TPM2, DNAH2, ADAMTS13, YIF1B, RASL10A, ART1, HTR6, PRKACG, KCNJ4, HAPLN1, MCAM, CD40, U2SURP, ADORA1, NFX1, CST8, UBE2D2,
SHISAL1, CAMK2A, ACTR8, CCNB2, OR10H1, IFNA17, NPAS3, PNLIPRP1, ODAD2, NCAN, CCL18, UPK2, DBNDD1, COMMD4, PLPP2, APOLD1, TBX6, OGG1
